Gene set: Vemurafenib_NCI-H2030
Species: Homo sapiens
Database: Harmonizome dataset Tahoe Therapeutics Tahoe 100M Perturbation Atlas
Description: Vemurafenib perturbation in NCI-H2030 cell line (Tahoe Therapeutics)
Set type: drug perturbation
Association: gene-drug perturbation associations by differential expression of gene following drug perturbation
Measurement: gene expression by RNA-seq

Increased expression (100):
- MT2A (metallothionein 2A)
- ROBO2 (roundabout guidance receptor 2)
- AKAP12 (A-kinase anchoring protein 12)
- GRAMD1B (GRAM domain containing 1B)
- TM4SF1 (transmembrane 4 L six family member 1)
- TXNRD1 (thioredoxin reductase 1)
- TFPI2 (tissue factor pathway inhibitor 2)
- PLOD2 (procollagen-lysine,2-oxoglutarate 5-dioxygenase 2)
- ITGA2 (integrin subunit alpha 2)
- DOCK4 (dedicator of cytokinesis 4)
- CXCL8 (C-X-C motif chemokine ligand 8)
- IER3 (immediate early response 3)
- RICTOR (RPTOR independent companion of MTOR complex 2)
- MACF1 (microtubule actin crosslinking factor 1)
- NRG1 (neuregulin 1)
- FAM107B (family with sequence similarity 107 member B)
- PITPNC1 (phosphatidylinositol transfer protein cytoplasmic 1)
- ZFAND3 (zinc finger AN1-type containing 3)
- ELL2 (elongation factor for RNA polymerase II 2)
- NAV3 (neuron navigator 3)
- STC1 (stanniocalcin 1)
- ASPH (aspartate beta-hydroxylase)
- SEMA3C (semaphorin 3C)
- SOD2 (superoxide dismutase 2)
- ERRFI1 (ERBB receptor feedback inhibitor 1)
- HSPA8 (heat shock protein family A (Hsp70) member 8)
- HSP90AA1 (heat shock protein 90 alpha family class A member 1)
- FMNL2 (formin like 2)
- BNIP3L (BCL2 interacting protein 3 like)
- PSMD14 (proteasome 26S subunit, non-ATPase 14)
- WDR43 (WD repeat domain 43)
- YWHAZ (tyrosine 3-monooxygenase/tryptophan 5-monooxygenase activation protein zeta)
- COXFA4L3 (cytochrome c oxidase associated subunit FA4L3)
- KLF6 (KLF transcription factor 6)
- SAMD4A (sterile alpha motif domain containing 4A)
- BMP6 (bone morphogenetic protein 6)
- OSMR (oncostatin M receptor)
- PDLIM5 (PDZ and LIM domain 5)
- RBM39 (RNA binding motif protein 39)
- ITGB1 (integrin subunit beta 1)
- TIMP1 (TIMP metallopeptidase inhibitor 1)
- ABL2 (ABL proto-oncogene 2, non-receptor tyrosine kinase)
- ARIH1 (ariadne RBR E3 ubiquitin protein ligase 1)
- MCL1 (MCL1 apoptosis regulator, BCL2 family member)
- MKLN1 (muskelin 1)
- ETS1 (ETS proto-oncogene 1, transcription factor)
- UBASH3B (ubiquitin associated and SH3 domain containing B)
- CYP24A1 (cytochrome P450 family 24 subfamily A member 1)
- SLC4A7 (solute carrier family 4 member 7)
- GBE1 (1,4-alpha-glucan branching enzyme 1)
- BIRC3 (baculoviral IAP repeat containing 3)
- NUMB (NUMB endocytic adaptor protein)
- YME1L1 (YME1 like 1 ATPase)
- ZEB1 (zinc finger E-box binding homeobox 1)
- CDCP1 (CUB domain containing protein 1)
- FLNB (filamin B)
- FGD6 (FYVE, RhoGEF and PH domain containing 6)
- NPM1 (nucleophosmin 1)
- SPAG9 (sperm associated antigen 9)
- GOLGA4 (golgin A4)
- TFPI (tissue factor pathway inhibitor)
- AGO2 (argonaute RISC catalytic component 2)
- SNX9 (sorting nexin 9)
- SPTBN1 (spectrin beta, non-erythrocytic 1)
- IL6 (interleukin 6)
- LAMC2 (laminin subunit gamma 2)
- AKAP13 (A-kinase anchoring protein 13)
- PRRC2C (proline rich coiled-coil 2C)
- ACTG1 (actin gamma 1)
- S100A6 (S100 calcium binding protein A6)
- MAP4K5 (mitogen-activated protein kinase kinase kinase kinase 5)
- FTH1 (ferritin heavy chain 1)
- VMP1 (vacuole membrane protein 1)
- PFDN2 (prefoldin subunit 2)
- KIF5B (kinesin family member 5B)
- SRGAP1 (SLIT-ROBO Rho GTPase activating protein 1)
- COG5 (component of oligomeric golgi complex 5)
- DCBLD2 (discoidin, CUB and LCCL domain containing 2)
- DYNC1H1 (dynein cytoplasmic 1 heavy chain 1)
- NCKAP1 (NCK associated protein 1)
- SLC38A2 (solute carrier family 38 member 2)
- TMSB10 (thymosin beta 10)
- ITGB5 (integrin subunit beta 5)
- TBC1D8 (TBC1 domain family member 8)
- PTK2 (protein tyrosine kinase 2)
- TOP1 (DNA topoisomerase I)
- HSP90AB1 (heat shock protein 90 alpha family class B member 1)
- TMEM131 (transmembrane protein 131)
- SNX14 (sorting nexin 14)
- DSE (dermatan sulfate epimerase)
- DOCK5 (dedicator of cytokinesis 5)
- BZW1 (basic leucine zipper and W2 domains 1)
- LDHA (lactate dehydrogenase A)
- TPD52 (tumor protein D52)
- EZR (ezrin)
- AFF4 (ALF transcription elongation factor 4)
- NOP58 (NOP58 ribonucleoprotein)
- NEDD4L (NEDD4 like E3 ubiquitin protein ligase)
- GLIS3 (GLIS family zinc finger 3)
- STAT3 (signal transducer and activator of transcription 3)

Decreased expression (100):
- PM20D1 (peptidase M20 domain containing 1)
- FTL (ferritin light chain)
- GAPDH (glyceraldehyde-3-phosphate dehydrogenase)
- HSP90B1 (heat shock protein 90 beta family member 1)
- FGB (fibrinogen beta chain)
- SMOC1 (SPARC related modular calcium binding 1)
- NEGR1 (neuronal growth regulator 1)
- RAD51B (RAD51 paralog B)
- TOP2A (DNA topoisomerase II alpha)
- EFNA5 (ephrin A5)
- HSPA5 (heat shock protein family A (Hsp70) member 5)
- IGFBP3 (insulin like growth factor binding protein 3)
- TPM1 (tropomyosin 1)
- SYNE2 (spectrin repeat containing nuclear envelope protein 2)
- RPS8 (ribosomal protein S8)
- ZFHX3 (zinc finger homeobox 3)
- TNS3 (tensin 3)
- FGA (fibrinogen alpha chain)
- PTMA (prothymosin alpha)
- RPL23 (ribosomal protein L23)
- RPS29 (ribosomal protein S29)
- ARHGEF28 (Rho guanine nucleotide exchange factor 28)
- RERE (arginine-glutamic acid dipeptide repeats)
- PDE8A (phosphodiesterase 8A)
- PABPC1 (poly(A) binding protein cytoplasmic 1)
- ZBTB20 (zinc finger and BTB domain containing 20)
- B2M (beta-2-microglobulin)
- SHANK2 (SH3 and multiple ankyrin repeat domains 2)
- PDE4D (phosphodiesterase 4D)
- PRR16 (proline rich 16)
- JUP (junction plakoglobin)
- VIM (vimentin)
- HNRNPH1 (heterogeneous nuclear ribonucleoprotein H1)
- CHD9 (chromodomain helicase DNA binding protein 9)
- NQO1 (NAD(P)H quinone dehydrogenase 1)
- IGFBP4 (insulin like growth factor binding protein 4)
- NEBL (nebulette)
- THSD7A (thrombospondin type 1 domain containing 7A)
- CUX1 (cut like homeobox 1)
- IMMP2L (inner mitochondrial membrane peptidase subunit 2)
- RPL37A (ribosomal protein L37a)
- ANTXR1 (ANTXR cell adhesion molecule 1)
- BABAM2 (BRISC and BRCA1 A complex member 2)
- RORA (RAR related orphan receptor A)
- RPL19 (ribosomal protein L19)
- UTRN (utrophin)
- LMNA (lamin A/C)
- HLA-A (major histocompatibility complex, class I, A)
- GPC6 (glypican 6)
- RPLP1 (ribosomal protein lateral stalk subunit P1)
- RPS19 (ribosomal protein S19)
- NFIB (nuclear factor I B)
- GNAS (GNAS complex locus)
- LGR4 (leucine rich repeat containing G protein-coupled receptor 4)
- NAALADL2 (N-acetylated alpha-linked acidic dipeptidase like 2)
- RBMS3 (RNA binding motif single stranded interacting protein 3)
- RPL35A (ribosomal protein L35a)
- RPL31 (ribosomal protein L31)
- NCOA2 (nuclear receptor coactivator 2)
- FGG (fibrinogen gamma chain)
- IFITM3 (interferon induced transmembrane protein 3)
- MTUS1 (microtubule associated scaffold protein 1)
- ATP1B3 (ATPase Na+/K+ transporting subunit beta 3)
- RPS12 (ribosomal protein S12)
- CFAP73 (cilia and flagella associated protein 73)
- ARHGAP26 (Rho GTPase activating protein 26)
- TIMP2 (TIMP metallopeptidase inhibitor 2)
- BASP1 (brain abundant membrane attached signal protein 1)
- RPS21 (ribosomal protein S21)
- INPP4B (inositol polyphosphate-4-phosphatase type II B)
- TAF15 (TATA-box binding protein associated factor 15)
- VCL (vinculin)
- PTPRG (protein tyrosine phosphatase receptor type G)
- RPS25 (ribosomal protein S25)
- CNRIP1 (cannabinoid receptor interacting protein 1)
- PDE10A (phosphodiesterase 10A)
- PPDPF (pancreatic progenitor cell differentiation and proliferation factor)
- PIEZO2 (piezo type mechanosensitive ion channel component 2)
- LAMA5 (laminin subunit alpha 5)
- RPS20 (ribosomal protein S20)
- RPS27 (ribosomal protein S27)
- RPS27A (ribosomal protein S27a)
- N4BP2L2 (NEDD4 binding protein 2 like 2)
- ZNF644 (zinc finger protein 644)
- FRMD5 (FERM domain containing 5)
- HLA-B (major histocompatibility complex, class I, B)
- SLC25A5 (solute carrier family 25 member 5)
- PCNX4 (pecanex 4)
- RPL13A (ribosomal protein L13a)
- MYO1E (myosin IE)
- EVA1C (eva-1 homolog C)
- HERPUD1 (homocysteine inducible ER protein with ubiquitin like domain 1)
- EEF1D (eukaryotic translation elongation factor 1 delta)
- CCL5 (C-C motif chemokine ligand 5)
- SNTB1 (syntrophin beta 1)
- RPL8 (ribosomal protein L8)
- FN1 (fibronectin 1)
- YY1 (YY1 transcription factor)
- CANX (calnexin)
- ENO1 (enolase 1)
